# LJP006 A375 24H-AZD-7762-3.33

Organism: Homo sapiens
Source: Enrichr library LINCS L1000 Chem Pert
Set type: genes differentially expressed after treatment with a drug or compound
Resource: https://clue.io/

Up-regulated or higher (128):
H2BC5, PEG3, OPTN, SAMD4A, LETMD1, H2AC6, NFKBIA, CXCL13, PGGHG, FAS, ZNF331, NRCAM, ZMAT3, NINJ1, NR4A2, DDB2, NPIPB3, GDF15, DYRK3, SULF1, KIZ, RGS10, PPP1R15A, NEAT1, P4HTM,
NR4A3, PHLDA3, FOSB, H2BC12L, TNFRSF10B, BDKRB2, INPP1, ALDH3A2, IGFBP6, SNHG32, NUPR1, TPP1, NR4A1, SESN1, SECISBP2L, EGR1, TOB1, ASS1, TAP1, FTH1, IRS2, BAX, SPATA20, DUSP14, HERC6,
NFAT5, CDK12, EPS8L2, TRIM22, SERPINF1, AOX1, PRUNE2, H2BC12, MXRA5, PYCARD, TP53I3, EFNA1, TPD52L1, RSRP1, PDE4DIP, C3, HLA-DQA1, ABAT, SOD2, ABHD4, ZNF451, ITGA7, CEBPB, JUND, NOTCH1,
PER1, SAT1, C1RL, PLA2G4C, ANKRA2, F13A1, SCNN1A, IKBKB, PER2, RSL1D1, IER5, BBS1, PAN2, PLK2, ACKR3, FDXR, SPATA7, CES2, MDM2, RPS27L, KDM6B, PTP4A1, BTG2, CDKN1A, BCL6,
PNRC1, DUSP1, ICAM1, CAPN3, COL9A2, DNAJB2, ATF3, GADD45A, LIMK2, TM7SF2, RELB, XPC, AOPEP, LGALS8, TNFSF4, DDIT3, TIGAR, C1S, TNFAIP3, IGHM, FOLR1, PTGS1, GAS6, PIK3IP1, CFB,
N4BP2L2, PTN, ASCC3

Down-regulated or lower (127):
ANO1, ANP32E, APOBEC3B, ASF1B, ASPM, ATAD2, BIRC5, BRCA1, BUB1, CBFB, CCNA2, CCND1, CCNF, CD24, CDC25A, CDC45, CDC6, CDCA3, CDCA4, CDK1, CEACAM6, CENPA, CENPF, CENPN, CENPU,
CEP55, CLC, COL4A2, CXCL14, DCK, DEFB1, DKK1, DLGAP5, DNAJC9, DPYSL2, DTL, DUSP6, ELOVL6, ENG, FABP4, FABP5, FABP7, FAM3C, FCGR3B, FEN1, FOXM1, GGH, GINS1, GINS2, GTSE1,
HBB, HMGA2, HMGB2, HNRNPA2B1, HOXB7, HPGD, HS3ST1, HSPA1A, IGF2BP3, ITGA6, ITGB6, KIF11, KIF18B, KIF20A, LMNB1, LMO2, LRRC17, MAD2L1, MARCKS, MCM10, MCM2, MCM3, MCM4, MCM5, MCM6,
MELK, MGLL, MKI67, MMP1, MSH6, NCAPG, NCAPG2, NES, NETO2, NPY, OIP5, PAICS, PBK, PHLDA1, POLE2, PPARG, PRDX1, PRIM1, RAD51, RAD51AP1, REEP5, RFC5, RRM2, S100A7, SEPHS1,
SERPINA3, SHCBP1, SLC20A1, SOX11, SPARC, SPC25, SPRR3, SRGN, STMN1, SUV39H1, TACSTD2, TFDP1, TIAM1, TIMELESS, TIMP3, TLR4, TM4SF1, TMPO, TPX2, TRIP13, TSPAN13, TUBB, UNG, VGLL1, VRK1,
WWTR1, YKT6
